Gene set: Genes Up-Regulated In Expression In 4 Wk WT Mice Vs 4 Wk HSALR Myotonic Dystrophy Mice GSE60487
Species: Homo sapiens
Database: Enrichr library HDSigDB Human 2021
Study: GSE60487
Set type: gene signatures collected for Huntington's disease research
Resource: https://www.hdinhd.org/

Genes (257):
ABCA1, ABRA, ACTC1, ACTN4, ADCY5, AFF3, AGL, AMD1, AMOTL2, ANAPC13, ANGPTL7, ANK1, ANKHD1, ANKHD1-EIF4EBP3, ANKRD23, ATP2A1, ATP2A2, BCL6, BMP7, BZW2, C2CD2, CALM1, CAVIN4, CCAR1, CCDC146,
CCDC3, CD163, CDC14A, CDH4, CDK11A, CDK11B, CDK15, CDKN1C, CHAC1, CHD7, CHP1, CIB2, CIITA, CLEC2D, CLIP1, CNTFR, CNTN1, COG8, CPNE8, CYFIP2, DAB2IP, DBP, DDX20, DLK1, DNAJC1,
DPEP1, EGFLAM, EIF3E, EIF5B, ERCC5, FABP3, FAM133A, FAM133B, FCN1, FCN2, FKBP5, FLRT3, FNDC5, FOXO1, FTSJ3, GALNT15, GLUL, GNL2, GPATCH8, GPCPD1, GPR146, GPT2, GPX3, GREB1, GREM2,
HK2, HSP90AA1, HSP90AA4P, HSP90AB1, HSP90AB3P, IDH2, IFIT1, IFIT1B, IGFBP4, IGHM, IL12RB2, IL33, IL4R, INMT, KAZALD1, KCNAB1, KCNMA1, KLF13, KLF15, KMT5A, LARP1, LCN2, LGALS3BP, LLPH, LRTM1,
LUC7L3, LYVE1, MAL, MAP2K2, MAPT, MBP, MCFD2, MCM7, MED13L, METTL21EP, MLXIPL, MMD2, MNDA, MRLN, MRPL23, MRPL43, MSS51, MSTN, MYH2, MYH6, MYOZ2, NAA15, NCMAP, NDUFA8, NEXN,
NGFR, NNAT, NOG, NPR2, NRIP1, NTNG1, NUDT6, OGN, OMD, OTOG, PAPPA, PCP4L1, PDAP1, PDE4A, PDLIM1, PDLIM7, PFKFB3, PHIP, PI16, PIK3CA, PIM1, PKNOX2, PKP4, PLA2G2D, PLA2G7,
PLAC8, PLCD4, PLEKHB1, PLIN4, PLIN5, PLPP3, PNISR, PON1, PPP1R12A, PPP1R3C, PROCR, PSMB6, PSMB7, PYHIN1, RAD9B, RBFOX1, RBM24, RELN, RNPC3, RP9, RPL13, RPS13, RSBN1L, RSKR, RXFP1,
RXRG, SCARA5, SEC24A, SEC62, SLC25A25, SLC43A3, SLCO2B1, SMOX, SNHG20, SNRNP48, SOCS2, SORBS2, SOX6, SPCS2, SPEG, SPON1, STC2, STRBP, STRIT1, STXBP4, STYX, SULT1A1, SULT1A2, SULT1A3, SULT1A4,
SYN3, SYTL2, TCEA3, TEK, TENM3, THBS1, TIMP3, TIPARP, TM6SF1, TMEM109, TNNC1, TNNI1, TPM3, TRANK1, TRDN, TSHZ2, TXNIP, UBAP2L, UBE2R2, UBE3A, UPF2, USP17L1, USP17L10, USP17L11, USP17L12,
USP17L13, USP17L15, USP17L17, USP17L18, USP17L19, USP17L2, USP17L20, USP17L21, USP17L22, USP17L24, USP17L25, USP17L26, USP17L27, USP17L28, USP17L29, USP17L3, USP17L30, USP17L4, USP17L5, USP17L6P, USP17L7, USP17L8, USP18, USP2, USP41P,
VAMP1, VAMP5, WBP1L, ZBTB16, ZDHHC17, ZFAND5, ZFHX3
